CSF1R.FLT3.KIT.PDGFRB CPC016 MCF7 24H:BRD-K16664969-001-02-5:10
Homo sapiens, KEA3, L1000FWD kinase drug targets library

Content: genes that change under drugs that target the kinase (L1000)

Genes (403):
A2M, ABAT, ABCC3, ABCG1, ABCG2, ABHD4, ABLIM1, ACTN1, ADGRG6, ADGRL2, AHNAK2, AHSG, AKR1B10, AKR1C1, AKR1C2, AKR1C3, ALDH1A1, ALDH3A1, ALDH3A2, ALOX5, AMIGO2, ANGPT1, ANKRD36B, ANP32E, ANPEP,
ANXA3, AOC1, AP2B1, APOA1, APOBEC3A, APOH, AQP3, ARL4A, ASGR1, ASGR2, ATAD2, ATP1A2, ATP2A2, ATP2A3, ATP6V0B, ATP6V0E1, ATP6V1D, BCL11A, BCL6, BEX1, BHMT2, BST2, BTBD1, BTBD3, BTG1,
BTK, C1QA, C1QB, CA12, CA2, CAB39, CADM1, CAMK2N1, CAPG, CASP2, CCDC69, CCDC86, CCN1, CCND2, CCR2, CD27, CD40, CD52, CD9, CDH2, CDK6, CDKN1A, CDKN2A, CDKN2C, CEACAM6,
CES1, CHMP4A, CHODL, CHST2, CKAP4, CLDN10, CLEC2B, COCH, COL5A1, COL5A2, COL6A2, COXFA4L2, CP, CPB1, CPE, CRELD2, CRH, CRIP1, CRYBG1, CTNND2, CTSA, CTSB, CTSO, CTSZ, CXCL14,
CXCL8, CYB5A, CYB5B, CYBA, CYBB, CYFIP2, CYP2B7P, DCK, DCXR, DDIT4, DDX21, DEFB1, DHRS2, DLX2, DPT, DSTN, DUSP5, E2F8, EFNA5, EGLN3, EIF2S1, EIF5, EIF5A, ELF5, ENG,
ENPP1, ENPP2, EPHX1, EPS8, ETNK1, EVI2A, EVL, F3, F5, FABP4, FABP7, FAM110B, FAM111A, FAM3C, FAR2, FBN2, FCER1A, FGF13, FGL2, FHL1, FKBP11, FMO3, FMOD, FMR1, FOXD1,
FST, G3BP1, G6PD, GABRE, GABRP, GALNT12, GAS1, GASK1B, GATM, GBP1, GBP2, GCA, GCHFR, GCLC, GCLM, GMDS, GPM6B, GPX2, GREM1, GRIA2, GSTA1, H2AZ2, H3-3B, HEY1, HIGD1A,
HMOX1, HOXB2, HOXB7, HPGD, HSPD1, HSPH1, HTATIP2, HUWE1, IFI6, IFITM1, IFITM2, IFITM3, IFRD2, IGHM, IL7R, INA, IRS1, ITM2A, ITM2C, JADE3, JAG2, JUN, KIZ, KLK10, KLK11,
KPNA6, KRT18, L1CAM, LAPTM4B, LCN2, LGALS3, LITAF, LTB, LY75, LYZ, MAOB, MAP1B, MAP2, MAP2K1, MAPT, MCFD2, MCOLN1, MCTP1, MDK, ME2, MET, MFAP5, MGP, MIA, MICALL1,
MICB, MID1, MKNK2, MMP3, MMP7, MRPL19, MSRB2, MT1E, MT1F, MT1H, MT1HL1, MT1X, MTMR11, MYBPC2, MYH10, MYH2, MYL9, NDN, NDRG1, NEFH, NEFL, NELL1, NETO2, NID1, NNMT,
NR0B1, NR2F6, NRIP3, NSDHL, NUAK1, NXT2, OLFML2A, OPN3, OXA1L, PADI2, PCMTD2, PDE4DIP, PDGFC, PDGFRA, PDLIM3, PDPK1, PEBP1, PEG3, PFN2, PGD, PID1, PIR, PKIA, PLA2G2A, PLAAT3,
PLAC8, PLD3, PLEKHB2, PLTP, PODXL, PON2, POU2AF1, PPP1R10, PPP3CA, PRDX2, PRKACB, PRR5, PSPH, PTN, PTPRCAP, PTPRD, PTPRN2, PWP1, PXDN, PXMP2, PYGM, QDPR, RAB40B, RAD23B, RAD51D,
RAD9A, RARRES1, RASSF2, RBBP5, RBKS, RBM47, RBMS1, RGS1, RGS2, RIPOR2, RIT1, RND3, RNF128, RNF167, RPL27A, RPL37A, RPS11, RRAGD, RTN3, RXYLT1, S100A10, SCGB1D2, SCGB2A1, SCGB2A2, SCPEP1,
SEL1L3, SELENOP, SEMA3B, SEMA4C, SERPINB1, SERPINF1, SFN, SFRP1, SFTPA2, SFTPB, SIRT3, SLC1A1, SLC25A6, SLC2A1, SLC2A3, SLC3A1, SLC47A1, SLC6A15, SLC6A8, SLC7A11, SLC7A6, SNAP23, SOBP, SON, SOX4,
SPART, SQSTM1, SRGN, SRI, SRSF6, STC1, STC2, TACC3, TBX3, TCEAL2, TCL1A, TCTA, TEX10, TF, TFCP2, TFF1, TFF3, TFPI2, TGM2, THBS1, TKTL1, TLE4, TLR4, TMEM100, TMEM135,
TMEM176B, TMPO, TNFRSF25, TNNI2, TNNT1, TNPO1, TP53I3, TPP1, TRAM1, TRIM16, TSKU, TSPAN4, TSPAN7, TUBA1A, TXNIP, TXNRD1, UBE2D1, UCHL1, VCAM1, VCAN, VLDLR, VTN, WDTC1, WIPF1, WSB2,
XIST, ZFAND5, ZFAND6
